Organism: Homo sapiens
Source: Enrichr library LINCS L1000 Chem Pert
Set type: genes differentially expressed after treatment with a drug or compound
Resource: https://clue.io/

Up-regulated or higher (191):
CA4, ARHGAP35, IKBKB, CASQ1, CEP57, GHR, ATP11A, UTP14A, ARHGEF3, MTERF3, CRCP, CCR9, HIGD1B, HFE, CARMIL1, PLS1, EIF1AX, SH3BP5, SMNDC1, GZMA, ADH5, EPOR, AASS, CDC42EP1, KRT12,
CCL25, PAX4, LIMCH1, CEP170, RNF19B, DAP, PAX8, TLCD3A, APC, CEP83, ERAL1, RREB1, ENDOU, ATXN2L, PPM1G, AKT1, CCDC59, ARIH1, CACNG4, BCLAF1, EPS8L2, UGT8, CTF1, SHTN1, STIMATE,
EZH2, MAIP1, CLDN7, RHOV, FLJ42627, APBA1, NKAPD1, ACVR1, IFT122, HTR3A, RAP1GAP, CLDN15, BTBD3, UBE2C, NOSIP, HYMAI, FSTL3, CDC40, JPT2, CD300A, COX16, WASHC3, PPP1CC, FOXG1, MLNR,
DGCR11, CENPS, GPR22, SIRT3, CDC27, ATP6V0E1, PRY, NR0B2, BMP10, TCP11L1, TCERG1, ABCA4, APEH, ERG, HOMER2, NPEPL1, GFAP, HDGFL3, ARHGAP19, TCTN3, HGD, REG1CP, FERRY3, FBXL12, APC2,
NPHP4, PSMA7, EPM2A, CTSG, IVNS1ABP, ZNF148, COLGALT2, RBMS1, GABRB3, ATOSB, IGFBP1, UTP25, KCNJ3, ADCY2, PAGR1, TIMCC, ABCC6, APOE, EIF2B3, RNASET2, CCDC81, DMWD, EPHA3, CPD, AP2S1,
BIRC2, MNAT1, TANK, PRCP, C11orf71, DYNC1LI2, PPIL2, CCDC144A, C19orf53, GYS1, GRN, HNF4G, COIL, REX1BD, KRT13, GADD45B, REEP4, AKR1B1, HLF, FOXC2, OTOF, CDKN2D, BRAP, ANXA4, FAIM,
ZC3H7B, CYP51A1, B9D2, AK2, PLCE1, KHDRBS3, FCGR3B, FAM135A, CLN8, HDAC6, BAP1, CEP76, GTF2H3, HCRT, COPZ2, HAVCR1, DGCR6L, HNRNPAB, PTK2B, FOXRED2, RPA1, MPC2, UBQLN2, HIGD2A, KIF5C,
LAP3, ZNF273, DTNA, BTF3P11, CAPG, CEP72, PNLIPRP2, HEMK1, HSD17B11, SLC14A2, CALU, GAPDH, DYNLT1, LOC644450, DCAF11, ARHGAP22

Down-regulated or lower (75):
BACE2, ZNF586, ALDH9A1, ZNF862, COPB2, ATP8B4, NPRL2, ATP6V0E1, ZNHIT3, PTPRCAP, ULK2, MELK, FST, DAXX, EHD1, AGBL5, LINC01565, H2AC8, APPBP2, PRMT8, PVALB, ZNHIT6, STAT5B, CASP3, ODR4,
ATP6V1D, ALDOA, NRP1, CDC6, HSPH1, GABRR2, CLEC1B, ADD3, GAS2, DHRS9, AMDHD2, ASB1, ARMH3, GPRASP3, PRLH, P4HA2, KEAP1, CEBPB, CHIC2, GADD45A, ACAT1, PCM1, MYO1F, GNA12, HLA-DRB6,
PHGDH, HROB, ELMO1, AHI1, SCP2, AHCYL2, OXCT1, ZNF787, GFI1B, PVR, WASF3, GGA1, CACNA1S, ESRRA, EGFR, NGRN, RPN1, FAM184A, PHC1, CD86, PLEKHH3, ADRA1A, EID1, CNIH1, ZNF79

Gene set: CPC012 A375 6H-BRD-K81795824-10.0
